Organism: Homo sapiens
Source: PTMsigDB
Category: sites that change under a drug in P100 assays

Proteins with sites that go down (7):
- TMPO (thymopoietin): S306 down
- KIAA0930 (KIAA0930): S304 down
- MAP4 (microtubule associated protein 4): S1073 down
- EIF4A3 (eukaryotic translation initiation factor 4A3): S12 down
- SH3KBP1 (SH3 domain containing kinase binding protein 1): S230 down
- RPS6KA1 (ribosomal protein S6 kinase A1): S221 down
- KIF4A (kinesin family member 4A): S801 down

Signature: NILOTINIB
